LJP005 BT20 24H-neratinib-0.12
Homo sapiens, Enrichr library LINCS L1000 Chem Pert

Set type: genes differentially expressed after treatment with a drug or compound
Resource: https://clue.io/

Up-regulated or higher (27):
ABHD4, BST2, CBS, CFB, CFD, CLU, DDIT4, DDX3Y, FTH1, GAGE3, H2AC6, HCLS1, HMOX1, HSPA1A, ISYNA1, LCN2, MME, NR2F6, PDLIM1, PGGHG, PLAC8, SLC6A8, TMT1A, TRAK2, TRD,
TSC22D3, XBP1

Down-regulated or lower (30):
- SFRP1 (secreted frizzled related protein 1)
- TARBP1 (tRNA guanosine 2 -O-methyltransferase TARBP1)
- PUF60 (poly(U) binding splicing factor 60)
- FABP7 (fatty acid binding protein 7)
- SPRY2 (sprouty RTK signaling antagonist 2)
- MCM3 (minichromosome maintenance complex component 3)
- DUSP4 (dual specificity phosphatase 4)
- KRT17 (keratin 17)
- TMEM97 (transmembrane protein 97)
- PLAT (plasminogen activator, tissue type)
- FABP5 (fatty acid binding protein 5)
- ENO1 (enolase 1)
- SERPINE2 (serpin family E member 2)
- FOSL1 (FOS like 1, AP-1 transcription factor subunit)
- GDF15 (growth differentiation factor 15)
- EGR2 (early growth response 2)
- CTNNAL1 (catenin alpha like 1)
- MALL (mal, T cell differentiation protein like)
- SERPINB5 (serpin family B member 5)
- MEF2C (myocyte enhancer factor 2C)
- SPINK1 (serine peptidase inhibitor Kazal type 1)
- KRT6B (keratin 6B)
- WWTR1 (WW domain containing transcription regulator 1)
- UBE2S (ubiquitin conjugating enzyme E2 S)
- PHLDA2 (pleckstrin homology like domain family A member 2)
- HPRT1 (hypoxanthine phosphoribosyltransferase 1)
- KLK6 (kallikrein related peptidase 6)
- RRM2 (ribonucleotide reductase regulatory subunit M2)
- ANXA3 (annexin A3)
- IER3 (immediate early response 3)
